Organism: Homo sapiens
Source: Harmonizome dataset DeepCoverMOA Drug Mechanisms of Action
Set type: drug perturbation
Association: gene-small molecule associations by differential expression of gene following small molecule perturbation
Measurement: protein expression by mass spectrometry

High expression (99):
BAHCC1, F10, TSPAN3, NCOA4, PDCD4, TP53, TMT1A, NBR1, ZNF175, GGT1, CDKN1A, NR1D2, CLSTN3, HMGCR, CD63, CLU, OPTN, FDFT1, OLFM2, PBXIP1, NDFIP1, TAX1BP1, IFIT1, HMCN1, IRF9,
BORA, SLC43A2, GM2A, CRYM, ITM2C, P2RX4, ERBB3, CDKN1B, ADAMTS7, ALPK1, PRMT2, TMEM135, PGPEP1, ZFTRAF1, PSAP, LSS, TM7SF2, ANKRD36C, TFDP2, MAP1LC3B2, ATF3, TDRKH, CARHSP1, PHLDA3, MVK,
ERG28, GRN, CYP51A1, IDI1, COQ8A, HSD17B7, RASAL1, MDM2, ARID5B, MFGE8, FN1, PCMTD1, POFUT3, AHNAK2, TP53I3, LAMB2, SDCBP, SQLE, FBXL20, PTK2B, DEPTOR, L1RE1, TEP1, STMN1, SAYSD1,
CDC25C, MSRB2, ZNF114, PLA2G6, SNCA, DDB2, CEMIP, OPLAH, PCMTD2, GSN, SLC44A2, STMN2, UNC13D, GALT, ZC4H2, PLCD1, SULT1A3, RTN2, TNFRSF21, DPYSL2, MRC2, ACSF2, KDM5B, NOTCH3

Low expression (99):
SAXO6, EIF2B4, ODC1, F3, TNS4, MCM10, CDC6, RPL29, RRM2, PCLAF, NET1, ANKRD10, NAV3, BCAR3, AMD1, GMNN, CCNE2, ATAD2, ESCO2, AEN, IER2, PPRC1, ARMC7, PLAUR, ZFP36L1,
CLSPN, ASAH1, MLPH, BID, EXO1, CPA4, TNFRSF6B, FOSL1, ZNF91, DUSP4, TPGS1, TRAIP, EREG, RPL23A, DCLRE1A, KIF22, CDC25A, CCNA2, WDR76, SERPINC1, H1-6, GCH1, SLBP, TCF19, KIF18B,
JUNB, GSE1, ZUP1, SEMA7A, STC2, SASS6, CCNF, PABPC1, TRIM13, DTL, CD320, SLC25A39, CDC20, UBE2S, ORC6, CEP72, ZRANB1, GMDS, ATAD2B, HERPUD1, USP37, RPL37, RAD51, ASPM, SLF1,
SATB2, DNA2, DUSP5, KLF4, RPS27A, PHLDA2, NBPF20, THAP4, FAM86B2, UCK1, CDC7, FBXO5, SIPA1L2, AZGP1, FAM177A1, GPN3, FGFRL1, ZCCHC2, SLC25A28, MYBL2, CDC123, IVNS1ABP, SPRTN, RBIS

Gene set: Tozasertib
Link: https://pubchem.ncbi.nlm.nih.gov/compound/5494449
